Gene set: Pravastatin (sodium)_NCI-H2030
Species: Homo sapiens
Database: Harmonizome dataset Tahoe Therapeutics Tahoe 100M Perturbation Atlas
Description: Pravastatin (sodium) perturbation in NCI-H2030 cell line (Tahoe Therapeutics)
Set type: drug perturbation
Association: gene-drug perturbation associations by differential expression of gene following drug perturbation
Measurement: gene expression by RNA-seq

Increased expression (100):
MT2A, GRAMD1B, AKAP12, TM4SF1, VIM, ITGB1, CXCL8, PLOD2, HSP90AA1, BNIP3L, RPS12, ERO1A, FAM107B, RPS8, KTN1, USP3, RPL37A, SAMD4A, NAMPT, CALM2, SLC2A3, NPM1, ETS1, CAVIN1, PYGL,
NAP1L1, ANGPTL4, APP, HNRNPA2B1, ANKRD11, HSP90AB1, MYH9, PRRC2C, TFPI, JAK1, TAF15, SYNCRIP, HDGF, ELL2, CAMTA1, RPL23, RBM25, FNDC3B, TAF1D, BZW1, HNRNPH1, DGKD, MACF1, HNRNPU, RTN4,
KDM3A, COXFA4L3, FAM168A, YBX3, TFPI2, BCLAF1, PPP1R15A, BIRC2, S100A6, NUP93, PPP3CA, SUB1, EIF3A, TRA2B, RASA2, MYL6, HNRNPA1, NFKBIA, RPL26, MCL1, ACTN1, CYP24A1, ITGA2, TPM3, YWHAE,
EEF1A1, TPD52, RPS17, DNAJC5, SERPINE2, WDR43, DHX15, CTNNA1, KPNA1, RPS7, SOD2, PPFIBP1, ACTR3, ZEB1, MPZL1, LAMC2, NCKAP1, RNF145, TCEA1, ADAM9, MLLT10, YWHAG, DOCK4, CFLAR, INHBA

Decreased expression (100):
GAPDH FTL PABPC1 PM20D1 TXNRD1 FTH1 ROBO2 IGF2 ERBIN KYNU HSPA5 THSD4 SLC38A2 BICC1 HDAC9 ACTG1 CITED2 POTEF NFAT5 RPLP0 EFNA5 EEF2 NTN4 HMGA1 ECT2
RPS15 EGR1 MAP1LC3B PFN1 ARIH1 MBNL1 LANCL1 MAP3K20 RAD51B RPL8 RAB10 GLIS3 USP34 FBXO11 PHLDA1 ARID2 PDIA3 EIF1 NRG1 NQO1 SPRED2 SEMA3A P4HB HMGB1 NRP1
NEBL PPIB CYB5B ITCH SLC7A11 RPS23 ASH1L CHD9 ABL2 RAB7A PRR16 RPS16 UBC PDE4D HSP90B1 ANKRD17 CDK12 CNOT1 SYNE2 FGG TNRC6B ANKHD1 BICD1 RAB1A IFIT2
TNPO1 EXOC6B ADNP TRMT112 CUX1 RPL19 PAFAH1B1 ZNF804A MSRB3 ACBD3 VDAC1 TFG PPDPF SPIDR RPS29 DENND5B INPP4B RPS5 SERF2 TMEM87A BHLHE40 EDIL3 ASTN2 ETFA INO80
